LY2090314_NCI-H2030
Homo sapiens, Harmonizome dataset Tahoe Therapeutics Tahoe 100M Perturbation Atlas

LY2090314 perturbation in NCI-H2030 cell line (Tahoe Therapeutics)

Set type: drug perturbation
Association: gene-drug perturbation associations by differential expression of gene following drug perturbation
Measurement: gene expression by RNA-seq

Increased expression (100):
MT2A SAMD4A FTL TMSB10 PDE4D PITPNC1 NFAT5 HSP90B1 TBC1D8 FMNL2 ZFAND3 EIF1 RBM39 MLLT10 WAC PLOD2 PUM2 GPRC5A RBM25 UBR5 ITCH ERO1A COPA RICTOR DOCK5
RPLP1 RPL23 PTPRJ ELL2 HIVEP2 GBE1 STAT3 GOLGA4 SLMAP ANKRD11 RPS19 FNDC3B BIRC6 UBASH3B TAF15 CHD1 NUMB MARK3 CFDP1 HERC4 SFPQ IGFBP3 ABTB2 NIPBL TERF2IP
CMIP PHIP CUL3 RABGEF1 SNX14 VRK2 RPL36 RPL19 ZNRF1 NFE2L2 PPP4R3A ZSWIM6 TENT2 AKAP13 SENP6 BMP6 ARHGAP26 RBPJ KMT2C RNF145 PARD3 B2M CFLAR GLG1 TPD52
RASSF8 ANKRD12 RPS21 MYO1E KTN1 FAM107B SRP54 TRIO CCNY CBFB ATAD2B BRWD1 KIAA0319 UBA6 NEMF RAB6A SMURF2 ATXN1 COG5 ARID1B MACF1 NR4A2 MAPK8 FBXL20 CTNNA1

Decreased expression (100):
- TXNRD1 (thioredoxin reductase 1)
- GRAMD1B (GRAM domain containing 1B)
- ROBO2 (roundabout guidance receptor 2)
- GAPDH (glyceraldehyde-3-phosphate dehydrogenase)
- EGR1 (early growth response 1)
- HDAC9 (histone deacetylase 9)
- TFPI2 (tissue factor pathway inhibitor 2)
- ACTG1 (actin gamma 1)
- THSD4 (thrombospondin type 1 domain containing 4)
- MCL1 (MCL1 apoptosis regulator, BCL2 family member)
- SLC38A2 (solute carrier family 38 member 2)
- PKM (pyruvate kinase M1/2)
- CXCL8 (C-X-C motif chemokine ligand 8)
- BICC1 (BicC family RNA binding protein 1)
- ENO1 (enolase 1)
- LDHA (lactate dehydrogenase A)
- RPL4 (ribosomal protein L4)
- VIM (vimentin)
- WWOX (WW domain containing oxidoreductase)
- EFNA5 (ephrin A5)
- NAV3 (neuron navigator 3)
- NEGR1 (neuronal growth regulator 1)
- AK1 (adenylate kinase 1)
- SQSTM1 (sequestosome 1)
- PM20D1 (peptidase M20 domain containing 1)
- IGF2 (insulin like growth factor 2)
- HSP90AB1 (heat shock protein 90 alpha family class B member 1)
- SLC7A11 (solute carrier family 7 member 11)
- DST (dystonin)
- SVIL (supervillin)
- NCOA7 (nuclear receptor coactivator 7)
- ITGB1 (integrin subunit beta 1)
- AHR (aryl hydrocarbon receptor)
- TM4SF1 (transmembrane 4 L six family member 1)
- SEMA3A (semaphorin 3A)
- XRCC5 (X-ray repair cross complementing 5)
- MBNL1 (muscleblind like splicing regulator 1)
- POTEF (POTE ankyrin domain family member F)
- FGB (fibrinogen beta chain)
- PTP4A1 (protein tyrosine phosphatase 4A1)
- ZNF804A (zinc finger protein 804A)
- MAP1B (microtubule associated protein 1B)
- NNMT (nicotinamide N-methyltransferase)
- NQO1 (NAD(P)H quinone dehydrogenase 1)
- TPM4 (tropomyosin 4)
- NTN4 (netrin 4)
- MAML3 (mastermind like transcriptional coactivator 3)
- ATP5F1B (ATP synthase F1 subunit beta)
- SYNE2 (spectrin repeat containing nuclear envelope protein 2)
- SPIDR (scaffold protein involved in DNA repair)
- PABPC1 (poly(A) binding protein cytoplasmic 1)
- MTHFD2L (methylenetetrahydrofolate dehydrogenase (NADP+ dependent) 2 like)
- YWHAE (tyrosine 3-monooxygenase/tryptophan 5-monooxygenase activation protein epsilon)
- HNRNPA2B1 (heterogeneous nuclear ribonucleoprotein A2/B1)
- THBS1 (thrombospondin 1)
- CYP1B1 (cytochrome P450 family 1 subfamily B member 1)
- IGFBP4 (insulin like growth factor binding protein 4)
- ASPH (aspartate beta-hydroxylase)
- MTHFD1L (methylenetetrahydrofolate dehydrogenase (NADP+ dependent) 1 like)
- ANXA2 (annexin A2)
- NABP1 (nucleic acid binding protein 1)
- CYP24A1 (cytochrome P450 family 24 subfamily A member 1)
- FGG (fibrinogen gamma chain)
- SPTBN1 (spectrin beta, non-erythrocytic 1)
- PPP1R10 (protein phosphatase 1 regulatory subunit 10)
- VMP1 (vacuole membrane protein 1)
- PRKDC (protein kinase, DNA-activated, catalytic subunit)
- FTH1 (ferritin heavy chain 1)
- BABAM2 (BRISC and BRCA1 A complex member 2)
- YWHAB (tyrosine 3-monooxygenase/tryptophan 5-monooxygenase activation protein beta)
- ADGRG6 (adhesion G protein-coupled receptor G6)
- RSPO3 (R-spondin 3)
- BIRC3 (baculoviral IAP repeat containing 3)
- OSMR (oncostatin M receptor)
- FSTL5 (follistatin like 5)
- NAALADL2 (N-acetylated alpha-linked acidic dipeptidase like 2)
- TMEM123 (transmembrane protein 123)
- CBX5 (chromobox 5)
- ZC3HAV1 (zinc finger CCCH-type containing, antiviral 1)
- DENND4A (DENN domain containing 4A)
- SEMA3C (semaphorin 3C)
- DYNC1H1 (dynein cytoplasmic 1 heavy chain 1)
- MKLN1 (muskelin 1)
- DDX5 (DEAD-box helicase 5)
- LOC112694756 (uncharaterized LOC112694756)
- MKI67 (marker of proliferation Ki-67)
- UGDH (UDP-glucose 6-dehydrogenase)
- FGA (fibrinogen alpha chain)
- RFX3 (regulatory factor X3)
- JUN (Jun proto-oncogene, AP-1 transcription factor subunit)
- MYL12A (myosin light chain 12A)
- COXFA4L3 (cytochrome c oxidase associated subunit FA4L3)
- CALM1 (calmodulin 1)
- CLTC (clathrin heavy chain)
- SRGN (serglycin)
- RNF213 (ring finger protein 213)
- LOC102724023 (glutamine amidotransferase class 1 domain containing 3B)
- WDR43 (WD repeat domain 43)
- AHNAK (AHNAK nucleoprotein)
- TDP2 (tyrosyl-DNA phosphodiesterase 2)
